Gene set: Cyclosporin A-70 mg/kg in Corn Oil-Rat-Spleen-1d
Species: Rattus norvegicus
Database: Enrichr library DrugMatrix
Set type: genes differentially expressed in rat or human cells and tissues after a compound
Resource: https://ntp.niehs.nih.gov/drugmatrix/

Up-regulated or higher (325):
Hspa8, Snx5, Lck, Samd9, Atp5mc2, Rps3a, Tubb5, Fcna, Wipf1, Ndufb5, Septin4, Nsmaf, Cotl1, Loxl1, Sf3b2, Arhgap27, Ifit1, C1qb, Stip1, Rpl32, Lbr, Pttg1ip, Rnps1, Lsp1, Ppp1ca,
C17h6orf62-ps1, Unc93b1, RT1-DMa, Tpt1, Sparc, Hnrnpm, Cd40, Rnf114, Psme1, Coa5, Atp13a1, Zfand6, Irf1, Dusp3, Txnip, Tmem43, Stat2, Smad4, Coro1b, Etnk1, Ptpro, Ercc6, Sumo3, Msl2, Tagln2,
Rassf5, Mast3, Cnp, Ltbp4, LOC100910973, Vcam1, Cyb561a3, Ppfibp1, Tmed7, Gapvd1, Hmox1, Cxcl10, Ypel3, Plcg1, Tns1, Lypla2, Il2rg, Rnf10, Csde1, Nedd4, Osbpl9, Uhrf2, Hprt1, Rere, Cp,
Cnppd1, Sp140, Copb2, Prg2, Taldo1, Egln1, Smad5, Ywhah, Clic2, Ets1, Smap2, P4hb, Nnt, Aldh3a2, Nr2f2, Pnpla2, Akt2, Ppp1r18, Prpf6, Vegfa, Apoe, Puf60, Uso1, Calm3, Ramp2,
Dpp7, Cybc1, Tsen34, Lamtor1, Srsf5, Anapc5, Adgre5, Shisa5, Jak3, Acp5, Cxxc5, Ezr, Vim, Eif5, RT1-Da, Ly86, LOC312678, Lcp1, Zfp36, Chd3, Usp3, Stk38, Pon2, Htra1, Rab29,
Flna, RGD1561181, C1qa, Lat, Bzw1, Dennd4b, Ctdsp1, Itm2c, Rasa3, Hspa5, Cxcl12, Fam111a, Canx, Ube2b, Cfl1, Arhgap45, C1qc, Arhgef18, Dock8, Arap1, Septin1, Akap8, Serp1, Slc38a2, Ccdc47,
Ppp2ca, Cnpy3, Eva1b, Cnot2, Git2, Maf1, Hnrnpk, Gpsm3, Hck, Fcgr3a, Slpi, Fos, Capg, Pnp, Prkd3, Rpl10a, Syk, Gnb1, Ankmy2, Snw1, Tob2, Notch2, Plcg2, Cuta, Mfge8,
Wdr1, Gstp1, C1h19orf12, Bri3, Hipk1, Abcc1, Fbh1, Pik3cd, RT1-DMb, Gdi2, Tubb4b, Nr1h3, Acsl4, Myo1g, Kmt2c, Prex1, Cd36, Myadm, Zfp36l1, Nherf1, Cbfb, Rhoa, Tcp1, Irf7, Azi2,
Slc40a1, Ppp3ca, Myh9, Fbxl5, Glul, Psmb10, B3GNT1, Snx3, Clu, Lamp1, Clns1a, Prkd2, Tspan3, Rhog, Tcf7, RGD1563521, Gabarap, Sert1, Ptpn18, Skap2, Mob1a, Rpl12, Ddx6, Plac8, Cnot8,
Tmcc2, Selenop, Wsb2, Cul3, Trim28, Lrp1, Col6a1, Hopx, Stk10, Ttyh3, Dennd5a, Tatdn2, Eln, Pum2, Sptbn1, Nap1l4, Tpm4, Slc25a36, Plec, Tgfbr1, Ppp1cc, Atm, Nek7, Il16, Arhgef3,
Cln6, Tmem176a, Dnpep, Psmd11, Ctss, Rack1, Ostf1, Selenow, Arhgdib, Ctbp1, Prelid1, Rpl10, Stat3, Stat1, Pan3, Tprg1l, Akr1a1, Rps17, Map2k1, Tuba1b, Btf3, Ube2z, Fnbp4, Cd74, Fbln5,
Spcs3, Usp38, Btg2, Ndel1, Psmb7, Aif1, Ncln, Acly, Immt, Ap2m1, Xpo7, Sdf2l1, Usp18, Tmem50a, Fmnl1, Gsap, Sike1, Laptm5, Rps15, Cd53, Tyrobp, Psmd2, Copa, Trak2, Pgam1,
Ppp2r5c, LOC641523, Ccl5, Bcr, Srsf11, Ptp4a3, Cdc50a, Ldha, Grn, Dnase1l3, Atp6v1c1, Hnrnpa1, Itgb2, Cdh1, Rps10, Cavin3, Psmb9, Cib1, Fcgrt, Prr13, Tln1, Arf4, Hdac7, Copz1, Fermt3

Down-regulated or lower (275):
Abcb10, Abhd8, Abtb2, Acta2, Acyp1, Adora3, Adra1b, Akap17a, Akap4, Alad, Alas2, Alox15, Alpk3, Anapc2, Ankrd13c, Anxa1, Asic3, Asxl1, Atp1a3, Atp2b1, Atp5f1a, Atp5f1d, Atp5mc1, Atp5mf, Atp5pb,
Atp5po, Atp6v1f, Baat, Babam2, Banf1, Bcas2, Blk, Bola1, Bola3, Bpgm, Bud31, Bzw2, Ca2, Capn15, Capn9, Cavin1, Ccl6, Ccna2, Ccng1, Cd37, Cd48, Cdk1, Chchd3, Chst10, Cks2,
Clec4a3, Clta, Cndp1, Cox7a2l, Cox7b, Ctla2a, Ctsh, Cycs, Cyp1a1, Dapk1, Dazap1, Ddx24, Dhrs1, Dhrs11, Dnajc9, Dohh, Dot1l, Dstn, Dusp2, Eef1g, Eif2s2, Eif3h, Eif4a1, Eif4e2, Eif5b-ps1,
Emb, Emc10, Ewsr1, Faap24, Fam98c, Farsb, Fbl, Fbxo7, Fcf1, Fcmr, Fech, Foxa3, Foxn3, Fth1, Gatad2b, Ghdc, Gins1, Gldc, Glod5, Gpha2, Gsta2, Gstt3, Gypc, H2az2, Hmbs,
Hmga2, Hmgb1, Hmgb2, Hmgn1, Hmgn3, Hrg, Hspe1, Hypk, Ibsp, Id2, Ifrd2, Il18, Inhbe, Ipo7, Isca1, Jchain, Katnbl1, Kcna2, Kel, Khk, Klhl22, Lage3, Leng9, Llph-ps1, LOC498277,
LOC685020, LOC685548, Lsm5, Luc7l2, Lyar, Mag, Med1, Memo1, Mgat3, Micos10, Minpp1, Mki67, Mmp14, Mmp2, Mrpl18, Mrpl21, Mrpl28, Mrps28, Mrps5, Mtrf1l, Mtus1, Ncapd2, Ndufa5, Ndufb10, Ndufs6,
Ndufv2, Nedd8, Nfe2, Nlgn2, Nme2, Nop10, Npm1, Nptxr, Npy, Nxt1, Pabir1, Papola, Papss1, Pck2, Pcmtd2, Pcna, Pcsk7, Pecr, Pgap6, Pilrb2l2, Pip5k1c, Pkd2, Pklr, Pld2, Pola2,
Pop5, Popdc2, Ppm1f, Ppp4r3a, Prph, Prpsap2, Psenen, Psma2, Psma4, Psma5, Psma6, Psmb4, Psmc2, Ptcd3, Ptpn7, Qki, Rab5if, Rai14, Ran, Rbis, RBMXRT, Rec114, Rexo2, Rfc3, RGD1564906,
Rilpl2, Rnasek, Rnaset2, Rnpc3, Rpl13a, Rpl23, Rpl29, Rpl35a, Rpl6, Rps11, Rps19, Rps5, Rps6, Rps7-ps20, Rrm1, Rrp7a, Rsad2, S100a9, S100b, Samm50, Sars1, Scn4a, Septin5, Serpini2, Sh2b1,
Shmt2, Skic8, Slc7a12, Slk, Slu7, Sms, Snrnp200, Snrnp27, Snrpel1, Spc24, Spon2, Spop, Srrm2, Ssr3, Stmn1, Stmp1, Stx1b, Sub1, Swi5, Tacc3, Tacr1, Tardbp, Tbca, Tceal8, Tepsin,
Tfrc, Timm10, Tln2, Tmem14c, Tnf, Tnfsf12, Tpm2, Tram1, Trir, Trnt1, Trpm7, Tsc22d4, Txn1, Ube2e2, Uqcrh, Urah, Urod, Usp2, Vamp4, Vipr1, Vps51, Ybx3, Ypel4, Zc3h15-ps3, Zfp414
